Organism: Homo sapiens
Source: KnockTF
Method: differential expression after knockdown or knockout of a transcription factor or cofactor; direction is not given

Most changed genes, in the source's order (500):
ZNF114, GSTM5, SULF2, PRDM16, OR4N3P, PDGFRB, TMEM132A, SDK1, ADAM28, PROM1, NID2, WNT6, SFTPA2, SULF1, LIN7A, CIMIP5, MTUS2, A2ML1, KRT78, PLPP3, PPEF1, GRM2, COL16A1, GFPT2, PPARGC1A,
TMEM108, CLIC6, PLD5, ATP6V0A4, KCND2, FBLN1, BOC, LOC285593, VSX2, DLGAP2, ADAMTS1, ARHGAP20, PTPRD, SLC12A3, UNC80, A2M, STARD13, CEACAM22P, FAT3, KRT42P, KLHL30, OR10H5, IL13, MYO5C, TMEM63C,
CD6, C1orf21, LINC02908, DNER, GJB5, SLC6A7, SCN4B, TBC1D26, ANKS1B, RIMBP2, TLL2, AIRE, PIGR, SLC22A12, FAM50B, OXER1, KRT77, LAD1, PRDM9, SLITRK1, SPAG11A, CIMIP2A, BMP4, KCNQ2, TTC22,
IGDCC3, KIRREL1, LOC100130950, DMGDH, SCHIP1, KCNE4, SLC26A9, RASD2, PDE10A, PPP1R1C, HS3ST6, XIRP1, DNAJB8, XKR5, CHRNA1, GBP4, TM4SF5, ACP7, KIAA1755, ZMYND15, TCL1B, CSMD2, TECTA, GOLGA6L6, KCNJ10,
MYO1B, VWA5B1, ACSM5, PRSS42P, HDX, NIPAL4, SLC6A10P, OR2T2, FAM180A, DYDC1, SLC46A2, PAX7, ADRA2B, CNGA3, RD3, KCNJ18, LY75, SEMA3C, NID1, IRF4, SLC5A11, KLK11, OR1M1, C8orf74, DNAI3,
EPS8L3, PCDHGC4, LOC100289650, ACTG2, FRMD4B, SLC45A1, CAGE1, TAS1R2, DNAH2, CHRNA2, MSGN1, NKAIN4, KCNIP3, BARX1, SLC7A14, STYXL2, LCN8, SPEM2, OR52B2, LRRN1, CD300E, PRTN3, LMO3, HYAL4, NCF1B,
CPNE6, ATP1A4, FOXE3, ADARB2, SELENOV, DZIP1L, IGLL5, SGCE, CHIA, DRGX, SLIT3, ZNF469, PIK3R5, ESRP1, C7, RYR2, NOX5, DUOXA1, MYT1L, OR2B11, CTTNBP2, IL1RN, GRIP1, PCDH18, ARMS2,
EGFR, ABLIM2, KRT6B, NLRC5, MSR1, C1orf87, FRZB, FHIP1A, FOXL1, CCDC60, BRDT, CDH13, DUOX2, ANG, DUSP26, BPESC1, PSMB11, ST3GAL6, KIF26A, OGN, LGI1, HHLA2, RAX, NKD1, CHRM2,
LOC643733, TEX13A, RUFY4, RPSAP52, SNTG1, C16orf90, CIROZ, GBP3, PLXNA4, BLK, TMEFF2, MEGF10, DENND2D, GBX1, LPAR3, TMEM132C, TMEM270, DDX25, TSPAN1, STAMBPL1, ST6GAL2, ASB15, ACTBL2, P2RY2, ZNF648,
SOX2, SERPINA11, LOC100288748, SCNN1B, SLC47A2, FAM187B, TCP10L2, CXCL12, SLC15A3, DGKB, SUSD4, PLA2G4D, RARRES1, LINC03040, RHOD, IQCF6, NGEF, RAPGEF4, FERMT1, WNT9B, KCNF1, OLFML1, LIAT1, ITLN1, ATL1,
ATP5MGL, PAQR5, ACMSD, TMC1, PSG9, SNAP91, CTNNA2, SYT1, ASB2, SIK1, OR1F1, ALDH1A3, PRRX1, ISLR, RAMP3, GRHL3, PHOX2A, IFITM5, OR10P1, HGF, IL21R, HOXA3, OTOF, FMO6P, MATN4,
ASXL3, RNF175, HKDC1, ESYT3, TUB, RXFP1, MS4A10, ADAMTS20, P2RY14, IDO2, WEE2, TEX44, CLDN14, FABP6, FCN3, SPATA13, CD79B, PRKAG3, ETV3L, GAS7, LRIG3, CD5, TMPRSS2, LPAR1, PODN,
ITGAL, ITPRID1, CYP1B1, KRT81, TRIM9, FRMD1, SLC12A1, UPK1A, WNT5A, ANGPTL3, HRH4, AFF3, DDIT4L, TMEM132D, DDAH1, IP6K3, XIRP2, LMOD3, EDIL3, ZBTB7C, C11orf87, NPSR1, DMBT1, PLA2G2A, SLC24A5,
PSG7, LOC283731, LOC283332, CHGA, LTC4S, NHERF4, MYO3A, LPO, LGR6, SIRPB1, ROBO4, ALOXE3, LGALS17A, KRTAP5-2, VSNL1, KRTAP10-12, FHOD3, CASP1, PLEKHG4B, MUC5B, CHRNA6, DPP6, DLEC1, TSPAN18, LILRB1,
TACR1, PROX2, HOXA7, ABHD12B, MS4A14, CIMAP1A, ARHGEF37, SMCR5, TLR9, RTL9, GBX2, SLC47A1, MS4A2, JPH2, NELL1, KCNK17, CCL5, HLA-DOA, PRKD1, PRSS35, TDRD10, ZNF354C, MUC6, LINC02249, SAMD14,
SLC1A7, LRTM2, ARMH1, C8orf34, RMST, PROC, LOC730668, MYOG, THNSL2, GASK1A, HS3ST5, HS3ST2, AGT, ZSCAN10, TSGA10IP, CHN2, TPPP3, ARHGAP31, TLL1, MAPK10, CPN1, STOX2, TMEM132E, TMPRSS12, LDLRAD1,
CALB2, TBC1D30, PTGR1, ISLR2, PRR5L, GADL1, MED12L, MUC13, UBL4B, GRM7, LRFN2, GALNT17, SPSB4, CTSE, NOBOX, HAO2, AANAT, COL2A1, TEKTL1, COL22A1, LOC253573, AHSG, COL27A1, HAP1, TRPM3,
TSPAN11, PLCH2, EBF1, NCF1C, CIDEC, YBX2, CGA, FAM163B, TBC1D29P, PSG1, NBL1, HLA-G, PNOC, TRIM31, FPGT-TNNI3K, DLX6, PHF21B, SALL1, GHR, KRT34, GATA4, NOVA1, LRFN5, HTR3A, GPR149,
CYP26C1, TBC1D28, ZNF682, LOC283194, PADI6, C1QC, CHRNG, CACNA1G, B3GNT7, LRRC30, TPSAB1, GRIK3, ZNF532, EXD1, SPMIP5, POM121L9P, KIF5C, FOXN1, RPL31P11, BASP1-AS1, LOC100133920, CCN5, PADI1, B3GALT5, PROM2,
TNS4, KLK9, MPP4, CPXM2, TGM3, HTR2B, C5orf47, POU3F1, GLT6D1, GPR148, KCNK4, HAL, SYNGR4, OR10G8, SCUBE2, CYGB, CDH17, IGSF21, SHROOM4, C1QTNF1, COL21A1, ADAMTS16, ODF1, ITPK1-AS1, CADM1

Perturbed factor: ZBTB33 (DataSet_02_82)
